Organism: Homo sapiens
Source: Enrichr library LINCS L1000 Chem Pert Consensus Sigs
Set type: genes differentially expressed after treatment with a drug or compound
Resource: https://maayanlab.cloud/sigcom-lincs/#/Download

Up-regulated or higher (244):
ACP6, ACSM3, ADAMDEC1, ADIRF, ADM, AGA, AHR, AIM2, AKAP7, ALCAM, ALDH5A1, ANOS1, APOBEC3G, APOC2, AQP3, ARAP2, ARHGEF3, ASF1A, ASPM, ATP8A1, ATP8B1, ATP9A, BAMBI, BASP1, BCL11A,
BCL11B, BCL2A1, BHLHE41, BPHL, BPI, C4BPA, CALD1, CAVIN2, CCDC85B, CCN2, CD2, CD38, CD3D, CD3E, CD3G, CD52, CD58, CDH3, CEACAM6, CEP70, CETN2, CHI3L1, CHI3L2, CKAP4, CKS2,
CLC, CLDN8, CMC2, COBLL1, COG7, COXFA4, CPA3, CSGALNACT1, CST7, CSTA, CXADR, CXCL11, CXCL13, CXCL9, CYP1B1, CYP24A1, CYP4B1, DCK, DCLRE1C, DDX5, DENND2D, DNAJC15, DPP4, EEF1E1, ENC1,
EPCAM, EPHA4, ETV1, EVI2A, F5, FAIM, FAM162A, FERMT1, FGFR2, FKBP11, FOLR1, FXYD3, FZD5, G3BP1, GALNT1, GCFC2, GCLC, GIMAP4, GIMAP5, GJA1, GLRX, GNLY, GNPTAB, GPR171, GTPBP8,
GZMA, GZMB, GZMH, HINT1, HMGA1, HMGA2, HNMT, HOPX, HOXA10, HOXB13, HPGD, HSD17B8, ID4, IDO1, IFI16, IGSF6, IKBKE, IL7R, ITGAE, ITK, JAG1, KCNJ2, KDM3A, KIF14, KLK2,
KLK3, KLRK1, KRT13, KYNU, LAMP3, LBH, LCK, LDLRAP1, LGALS2, LGR5, LPAR1, LPAR6, LRP4, LXN, LY75, LY96, MAD2L1, MAMLD1, MAOA, MAP3K5, MAP7, MAT2B, MMP1, MMP12, MOCOS,
MPZL2, MREG, MYC, NANOG, NEDD9, NEK7, NELL2, NINJ2, NKX3-1, NRGN, NTRK2, NTS, NUDT4, OSBPL8, PAK1, PARM1, PARP8, PASK, PDGFRA, PERP, PFDN4, PHLDA2, PIGB, PLA2G7, PLAAT4,
POLE2, PRKCA, PRP4K, PRSS21, PTGER4, RAPGEFL1, RARRES1, RASGRP1, RBM34, RBX1, RCBTB2, RGS4, RIN2, RPS4Y1, S100A7, S100A8, S100A9, S100P, SAT1, SCGB1D2, SELENBP1, SELL, SEPHS1, SFTPA2, SGMS1,
SH3BGRL, SLAMF7, SLC15A2, SLC1A1, SLC44A4, SLC4A4, SLCO1B3, SMAD6, SMARCA2, SMURF2, SNRPG, SNX10, SORBS2, SPINK2, SPOCK1, STAT4, STEAP1, TACSTD2, TARBP1, TARP, TBC1D31, TBL1XR1, TFPI, TMEM14B, TMEM158,
TMEM268, TMPRSS2, TNFAIP8, TNFSF10, TOX3, TP63, TRAT1, TRIB2, TRIM29, TRMT2B, TSC22D1, TSPAN6, UBL5, WEE1, XCL1, ZNF184, ZNF239, ZNF32, ZNF586

Down-regulated or lower (248):
SNAP25, HMGCS1, ADIPOR2, FOXN3, UGCG, BHMT2, LPIN1, ERCC1, ASS1, ELN, MAGEA12, ADIPOQ, IDH2, SORBS1, HSPA1A, SRPX, HMOX1, CALCA, TWIST1, CRISPLD2, ACSL1, CILP, CKM, VPS72, PTDSS1,
PRSS3, KLHL41, TP53I3, KRT8, VAT1, INHBB, WASF1, ACTA1, DPT, TENT4A, KRT18, OXTR, PCOLCE, SLN, NID1, GNAS, MAGEA6, ACADVL, DYNLT1, TMEM176B, FSTL3, SDC2, GPX3, C3, MAGEA3,
FADS3, DES, FADS1, FLII, REEP1, IFITM2, SST, TUBA4A, MX1, CD36, THBS4, STUB1, NR4A2, PVALB, CKMT2, ID2, TNNC1, RTN2, LGALS4, JAM2, KANK2, TFF1, ACKR3, PDZD2, DSP,
INSIG1, SMPX, CHGA, ADAMTS5, MEOX2, TNXB, ANKRD10, L1CAM, CRYAB, LPL, SCNN1A, MMP2, F13A1, RFTN1, DBN1, TNS1, QPRT, NEFM, NFKBIA, AACS, RET, FOXD1, AURKB, ALDOA, SEC61A1,
UCP2, CRABP2, EZR, FADS2, FXYD5, CSRP3, TNNI1, HS2ST1, LAP3, LYZ, KIAA0232, SGCE, MPRIP, ELK3, REG1A, MATN2, COL15A1, HSPB7, G0S2, PLVAP, MXRA5, ANGPTL2, CPNE1, BEX1, SIAH2,
ATP1A2, CXCL12, HLA-DPB1, ILK, COX6A2, CDK16, IL32, FBLN2, DCUN1D2, TNNT1, THBS2, STMN2, DNAJB2, PEG10, HSPA4L, TSC22D3, ITGB2, PER1, TMT1A, SELENOP, MYBPC1, OLFML3, TPPP3, PTP4A3, PXDN,
ANXA9, MT1E, SCG5, HSPB8, CA2, ACKR1, PCGF3, RRAGD, DNAJA3, MGLL, IL10RA, TBC1D1, KLF7, PRDX2, TUBB2B, MFAP5, PDGFD, TAC1, RTL8C, FGFR1, PTGIS, IFITM3, TNS3, SCGN, PMM2,
RCAN1, SPINK1, MAB21L2, MAEA, IRAK1, TMBIM1, CADM1, FBXW7, OGDH, RBP1, ATP6V0D1, CDC20, MAGEA1, RABAC1, TLE1, SUPV3L1, DLK1, NGFR, EEF1A2, PDZK1, PFKFB3, TGFB1, TIMP3, TTN, SLC39A14,
CLTB, GSTM3, MTUS1, CD93, MYOT, SFRP1, GOT1, DLD, RAB8A, PYGM, TNIP1, MAB21L1, BTBD3, ACTG2, AREG, MFAP4, KLF11, ASPN, WWC1, STK10, SLC7A1, IGFBP4, FGF9, MYL2, MYH2,
TENM3, CTSZ, FABP4, FBN2, TMEM176A, PNKP, ACAT2, ZFPM2, CLIP2, IGFBP5, ECM1, TP53BP2, GAS7, TNNC2, STAB1, IL6, SMTN, MKNK2, IFRD2, POLR2I, HYOU1, PTGER3, CHGB

Gene set: NU-6027
